Organism: Homo sapiens
Source: Enrichr library Sciplex Drug Perturbation Signatures 2025
Set type: genes differentially expressed after treatment with a drug or compound
Resource: https://jaspar.elixir.no/

Up-regulated or higher (499):
SLK, SND1, ASCC1, ATXN3, AGPS, NCOA6, ITPRID2, ZXDC, ZNF215, FBXL13, SDCCAG8, TBL1XR1, TENM1, SHTN1, ZFYVE16, NMT2, TENT2, PACSIN2, ITGB1, AHCTF1, PSMA1, CYSTM1, TRAPPC9, KDM4C, PRP4K,
ARFGEF2, PPP4R1, TRRAP, TNPO3, CALB1, LUC7L3, MGST3, BCAS3, CEP120, FAM168A, GALNT5, KANSL2, SFSWAP, KAT8, POU2F1, HBG2, SNRNP200, ST6GAL1, ATP13A3, SETD2, CYBA, ADGRV1, SEPTIN6, VWDE, ABHD3,
CACUL1, CASC3, RICTOR, IQGAP2, ZBTB38, SEC24B, TRIM24, MTPAP, TIMP1, XPO7, POM121, PARP4, WEE1, SEC24A, PDZD8, PPP6R3, STRBP, MBTPS1, CHEK2, ENO1, HIPK2, UBE2L3, ZZZ3, PLEKHM2, TRIM56,
DYNLL1, NSMCE2, PDIA3, FKBP4, FXYD5, DCTN4, DGLUCY, CCNY, ZNF821, THOC2, ZNF277, E2F3, RAI14, SH3KBP1, STRN, VPS45, METTL22, HSP90B1, HADHB, CEP350, POLR2A, MYLIP, DUT, AHCYL1, ACVR1,
HNRNPC, RAB9A, FBXL20, SLAIN2, OLA1, ADCY8, HDLBP, MYADM, ECPAS, CDC42SE2, TOP2A, DLK1, NOP58, SRFBP1, PEX14, CREB1, MLLT10, ADAM17, SSB, RPL10A, NCOR1, FANCD2, ROBO2, RSF1, NSRP1,
BMP2K, SLC35D4, SLMAP, CAVIN1, KDM1A, SEC62, ANKRD26, MBD5, BRAF, NCOA2, ZMIZ1, CEP72, NIPSNAP2, PMS2, VTI1A, TMEM87A, PABPC1, RBM26, TXN2, INTS9, KPNB1, MACO1, ABI2, ATP1A4, BACH2,
TPST2, TNFRSF1A, MDK, SMC1A, ASPH, HDAC2, FAM174B, CCNT1, SLC30A7, PTBP3, TMED9, MPHOSPH8, GXYLT1, TSG101, ANO10, EPB41, ASH1L, MFGE8, DYM, DDX1, ZC3H13, SCN9A, MUSK, FTL, SEPTIN11,
USP37, CELF2, CMSS1, HOOK3, HMGA1, RPS5, SCD, TXNRD1, KRT10, TOX4, MMADHC, SERINC1, HNRNPR, WDR43, BMPR1A, HIP1, ARIH1, CLASP1, STAU2, RBM33, WSB1, COPB1, SH3GL1, LRRFIP2, ZGRF1,
XPO1, TLK1, UTP6, IQGAP1, PRRC2B, RYBP, SOD1, URM1, SPG11, USP3, STX8, ZNF431, KMT2E, GRB2, PSMD14, FLNA, CDK5RAP2, YDJC, CCT7, ORAI2, PRRC2C, BRIP1, DMXL1, PLEKHA2, TAB2,
CLCN3, BTBD7, RSL1D1, MICU1, KNTC1, IL6ST, SSH2, IKZF1, SIK3, AK2, LRP10, TBL1X, ADGRB3, RIOK1, TOM1L2, FBXO11, BABAM2, ZSCAN12, TXNDC12, EXOC4, ACO2, SS18, NFAT5, PTBP2, AMBRA1,
NADK, PPIP5K2, PKN2, SERP1, USP24, BUB1, NUMB, ELP4, P4HA1, XRCC6, SETDB1, RBM39, PA2G4, NT5DC2, CSNK2A2, LDHA, PRR11, GFPT1, YES1, PPIB, BRWD1, STXBP5, SESN2, STAG2, LDHD,
MYDGF, NUP153, GARRE1, NAA25, DPH6, RNF216, CIZ1, SLC7A11, RPLP2, IP6K1, H4C8, SLC35E3, UTP20, BCAT1, OSBPL8, SLCO2B1, ZFAND3, GPR158, SETD5, MSH3, ARID1A, KIF5B, URI1, ERP29, RNFT2,
UBE2S, LYPLA1, GOLM2, PCDH9, ATG5, TTBK2, TACC1, EVI5, BLM, SERPINH1, NLRP1, ALG8, SHLD2, NKTR, ZNF638, ANKLE2, SRPK2, RTF2, OGDH, CTDSPL2, WWP2, XPC, ANAPC11, MYO9B, PARD3B,
SLC9A8, PLIN3, DHDDS, UQCRC2, SECISBP2L, ATG10, HSPA5, GNGT1, TXLNA, ORC4, GPAT3, CHD4, HS3ST3A1, PDIA6, CHD7, HEXB, CALU, UBN2, LCOR, PPIG, SRRM2, CPEB3, MKNK2, BCLAF1, PSD4,
RAB10, PAN3, MGRN1, RPL4, HYCC2, FBXL5, BPTF, SMC3, HOMER1, PIP4K2A, GALNT1, HDGF, IGF2BP1, PRKAR2B, IL13RA1, LEF1, CTNND1, CALR, ATF5, SSR1, SELENOO, RPL13A, WDFY3, CEP192, R3HCC1L,
LOC112694756, MINDY3, CDC42BPA, PDS5A, PRAME, COPS3, CCDC18, HBG1, DHX57, TSC22D2, WAC, MAPK6, CEP290, EMSY, ATP5F1B, THADA, HIVEP1, HECTD1, SOX6, PAXBP1, PCED1B, FIGNL1, HERC1, CCNF, DCAF7,
SETX, FUS, TPX2, RAB5A, PRR12, CD81, PHIP, YY1, WWC2, UBA52, ABHD18, BAZ1B, MYO3B, ESRRB, SWI5, GCLC, VPS13B, SQSTM1, COG4, KDM5B, RHAG, LDLR, CDC73, ATP2C1, AKAP9,
ANK3, LIN54, ACAP2, MFSD12, IGSF1, GALK2, SCFD1, TTC17, N4BP2, YTHDC1, PHLPP1, DHX9, NF1, SCG3, SDF4, DOCK2, SLC33A1, LIN28B, TNIK, GRIN2D, PRTFDC1, ALPK1, SMG1, EMP3, DDX10,
DCP2, PTPRB, ANO6, NPEPPS, KANSL1, TP53BP1, CA8, MBNL1, NAP1L1, SLC2A13, XPO6, PICALM, PIK3R4, GTF2F2, PPFIA1, HSP90AB1, COXFA4, RPL3, PIK3C3, NEDD4, WDPCP, GLG1, REXO5, ELF2, CCT3,
NEMF, RAP1B, SCAF11, EPS15, TGFB1, YIF1B, VEGFA, ZNF83, ELAPOR2, RAP1A, GOLGB1, EIF3I, FNBP4, PLEC, SET, POLA2, QKI, SPTBN1, VPS13D, TAOK3, LRPPRC, GAPDH, RPRD2, AARS1

Down-regulated or lower (500):
SEMA3C, TTF2, UBAC2, TPT1, SUSD6, MRPS27, EIF2AK3, FARSA, GTF2E2, SEC11A, FAM178B, NDUFS6, USP14, NOL11, PTAR1, CAB39, RHEB, KCNH2, SCARB1, NCOA3, ZMYM2, FAM222B, GLUL, CORO1C, OXR1,
MFSD11, ARHGEF12, ITPK1, ASAP1, ANKS1A, SAFB2, RHOBTB3, ANKRD27, UBR1, NFIA, SLC12A6, PHC3, JMJD1C, ZFPM2, RTN3, MIPOL1, BICD1, MCPH1, EPRS1, MPV17, RPRD1A, RPL27A, RORA, RNF138, CR1L,
GART, ZDHHC20, PTK2B, ADIPOR1, PPP4R3A, DCUN1D4, FAM13B, THRB, VRK1, CLINT1, SCFD2, ABCC1, ANK1, TBC1D5, APPBP2, ASCC2, PLCL1, ARIH2, SHCBP1, IMMT, TRAP1, OTUD7B, NFYC, MTFR1, TUBD1,
TOMM20, UTRN, WDHD1, TFDP2, PHTF2, RELN, SLC30A6, FAM117A, CPEB4, DOCK6, DPY19L3, WDR59, TCF20, VDAC1, LRP12, WDR27, HPCAL1, AHCYL2, MRPL20, CDC27, TP53BP2, RASSF3, MTRFR, RANBP9, AFDN,
DNM2, MCL1, GABRE, TTC7B, FOXP1, NUP210, TBP, TGOLN2, BCL2L13, SPECC1, EIF2B3, CDK12, NLK, RMND5B, TUT4, MEF2C, FDPS, GNAQ, RBBP4, GALNT2, SBNO1, PI4KA, PLA2G12A, GMPR, WNK1,
CNNM2, TEX2, HSP90AA1, DGCR2, FPGS, SLC25A37, HDAC3, CDKAL1, NBAS, METTL2A, RAVER1, AAK1, RBBP5, RPL22, ROCK2, KDM2A, ZNF148, NUP214, CSE1L, ANGPT1, PTPN12, FAM184A, DENND4A, SF3B3, RPS2,
ZNF611, PAICS, SNRNP70, PRKCB, FAF1, LUZP1, CAPNS1, CD55, MEIOB, KSR1, GNB1, MYO16, BCR, YTHDF2, NUF2, GNL2, GSK3B, ARHGAP24, LYRM4, PCSK7, MTCL2, SARS2, ATP2A2, UGGT2, CAMKMT,
KATNA1, CENPP, POLE2, PHACTR4, GATAD1, PRKCI, SMYD3, GSPT1, LBR, AK1, KCNQ5, HNRNPH1, ETNK1, PFDN5, RPL27, SLC20A1, SFPQ, COMT, ABCC4, TFRC, CKAP5, TANC2, ZRANB3, H2AZ2, JARID2,
PACS1, ZER1, ACSS2, RPS6KC1, ZHX3, BAZ1A, MGA, SLC38A1, COLGALT2, ABL1, NUBPL, KIF2A, KNL1, AFG1L, STK11, MARCHF6, NDUFAF2, RBM6, DLGAP3, RPS18, ZDHHC3, PARK7, RANBP3, FUT8, GALNT11,
KAZN, NSD1, RRAS2, TET2, YWHAE, SACK1D, VMP1, ELOVL6, U2SURP, IBTK, SCAND3, ZNF254, BRI3BP, MAST2, MAML2, DYNC1LI2, LTBP4, AOPEP, SARAF, CTCF, NAA11, HDAC8, MOB3B, ZC3H7A, GRAMD1A,
ACACA, TBC1D22B, ELOVL5, CUX1, CNKSR3, CPED1, SEC63, EIF4G3, LPIN1, ECM1, MCCC1, MTHFD1L, ARHGAP17, DNAJC8, TMEM63A, RCL1, DAPK1, PIBF1, USP32, KLHL20, PPP1R12A, COP1, REV3L, PDSS2, TUBGCP2,
TNRC6B, CALN1, LMBR1, PALS1, ST8SIA6, XKR3, SSBP3, RPL7L1, NVL, TMEM41B, TNPO1, ACBD6, ZNF280B, SORT1, RESF1, DLG1, PTPN7, ZNF280D, EXOC2, ZNF346, IMMP2L, MAPK14, FLVCR1, SEC31A, PRELID2,
AGPAT4, PIGU, RABGAP1L, NUP205, TAF1D, UBAP2, RNF157, ATXN2, FAM135A, WWP1, ATF7IP2, SOS1, RUSC2, MICAL3, ASXL2, NPC1, SMAD3, STRIP2, NCOA4, RPL30, XRCC2, ERI3, CRK, SUSD1, FNDC3B,
STAU1, BRD4, ATAD2B, GNAS, APLP2, LIMS1, AP2B1, RAB1A, PPP1R9B, ACADM, TRPM7, PNPT1, CORO2A, PLCB1, NEBL, SLC25A17, TNPO2, PTH2R, PPM1H, UBE2R2, SLC6A6, ZNF609, CMPK1, ZFYVE28, SAMSN1,
RNF213, SCYL1, DPP8, MACF1, COASY, GPHN, ST3GAL3, PIP5K1C, CAPN2, KMT2A, PDCD11, REST, PRKD3, IPO5, KIF1B, TPD52L1, CDYL, TMEM120B, EEF1D, LTBP1, STIM1, ACBD3, CTBP2, CEP85L, IGF2BP3,
ENPP3, BNIP3L, HERC2, FAM171A1, ASXL1, TAC4, MITF, ERI1, TIAM2, JAK2, TMEM131L, DOCK11, CTNNB1, MCM10, FGF13, BLZF1, MARCHF3, GTF2IRD1, UQCRC1, TMPO, FARS2, KIF13A, HECTD4, TBC1D4, PHKB,
GNB1L, MTREX, ABL2, CBFA2T3, ANKRD17, PSME4, SLC25A16, NMU, MKI67, FAM168B, ELL2, CSNK1A1, GATA2, DHX35, MAPK1, DENND1A, ABCA7, STMP1, MTOR, ATIC, FOXK2, ZEB2, RPS4X, WDR70, FBXL2,
MBOAT7, USP34, MYCBP2, USP54, KIF14, NOL9, THEM4, ARID1B, OSBPL9, MECP2, CDC123, CLASP2, AGPAT5, ARHGAP18, RC3H1, CUL4A, FNDC3A, PRKCA, LIN52, BRWD3, REEP3, CHD1, GATA1, PPP4R2, SREBF2,
CD2AP, KRIT1, ATP5MJ, ARID3A, SLC2A3, ATP11C, ADD2, GBE1, DDHD1, AIG1, B3GALNT2, CDCA2, SNX8, UBE2G1, NR2C2, NME7, DMD, RHD, SSBP2, MYB, ABO, EHBP1, PTPRC, CRKL, SMARCA4,
PPM1F, UBE2Z, TMEM181, UBR5, AKAP8L, MAP3K5, PSMD5, DNAJC16, SLC35F2, ASH2L, DDX46, MMS22L, WWOX, PRPF40A, XPR1, LRBA, POLR1B, RSRC1, BBX, TNFAIP8, GOLGA4, R3HDM1, ZDHHC7, SCLT1, AP2A1

Gene set: K562 PF-573228 100NM 24H
